Organism: Homo sapiens
Source: Harmonizome dataset Tahoe Therapeutics Tahoe 100M Perturbation Atlas
Set type: drug perturbation
Association: gene-drug perturbation associations by differential expression of gene following drug perturbation
Measurement: gene expression by RNA-seq

Increased expression (100):
- EGFR (epidermal growth factor receptor)
- GAPDH (glyceraldehyde-3-phosphate dehydrogenase)
- ASPH (aspartate beta-hydroxylase)
- MYOF (myoferlin)
- MCTP1 (multiple C2 and transmembrane domain containing 1)
- DOCK5 (dedicator of cytokinesis 5)
- RPS3 (ribosomal protein S3)
- MT2A (metallothionein 2A)
- TPT1 (tumor protein, translationally-controlled 1)
- PDE4D (phosphodiesterase 4D)
- SMYD3 (SET and MYND domain containing 3)
- GPRC5A (G protein-coupled receptor class C group 5 member A)
- HSP90AA1 (heat shock protein 90 alpha family class A member 1)
- EFNA5 (ephrin A5)
- CCND1 (cyclin D1)
- TXNRD1 (thioredoxin reductase 1)
- RPLP1 (ribosomal protein lateral stalk subunit P1)
- AGAP1 (ArfGAP with GTPase domain, ankyrin repeat and PH domain 1)
- RPL37A (ribosomal protein L37a)
- RPS8 (ribosomal protein S8)
- PITPNC1 (phosphatidylinositol transfer protein cytoplasmic 1)
- RPS25 (ribosomal protein S25)
- TMTC2 (transmembrane O-mannosyltransferase targeting cadherins 2)
- ENO1 (enolase 1)
- RPS6 (ribosomal protein S6)
- HERC4 (HECT and RLD domain containing E3 ubiquitin protein ligase 4)
- SHANK2 (SH3 and multiple ankyrin repeat domains 2)
- FOXP1 (forkhead box P1)
- RPS12 (ribosomal protein S12)
- NPAS2 (neuronal PAS domain protein 2)
- TBC1D8 (TBC1 domain family member 8)
- RPL31 (ribosomal protein L31)
- LGALS12 (galectin 12)
- SLTM (SAFB like transcription modulator)
- ANXA2 (annexin A2)
- RPL5 (ribosomal protein L5)
- PHLDA1 (pleckstrin homology like domain family A member 1)
- RPLP0 (ribosomal protein lateral stalk subunit P0)
- RPS24 (ribosomal protein S24)
- SLC38A2 (solute carrier family 38 member 2)
- SEMA3C (semaphorin 3C)
- PKM (pyruvate kinase M1/2)
- IMMP2L (inner mitochondrial membrane peptidase subunit 2)
- NAALADL2 (N-acetylated alpha-linked acidic dipeptidase like 2)
- SLC7A11 (solute carrier family 7 member 11)
- LRP12 (LDL receptor related protein 12)
- LPP (LIM domain containing preferred translocation partner in lipoma)
- RPS17 (ribosomal protein S17)
- RPS27A (ribosomal protein S27a)
- MBNL1 (muscleblind like splicing regulator 1)
- PABPC1 (poly(A) binding protein cytoplasmic 1)
- ANKRD17 (ankyrin repeat domain 17)
- BPTF (bromodomain PHD finger transcription factor)
- RPS29 (ribosomal protein S29)
- PM20D1 (peptidase M20 domain containing 1)
- FAF1 (Fas associated factor 1)
- NTSR1 (neurotensin receptor 1)
- RPL9 (ribosomal protein L9)
- CPE (carboxypeptidase E)
- GPHN (gephyrin)
- IGF1R (insulin like growth factor 1 receptor)
- RPL37 (ribosomal protein L37)
- IRS2 (insulin receptor substrate 2)
- AGO2 (argonaute RISC catalytic component 2)
- RPS23 (ribosomal protein S23)
- LRBA (LPS responsive beige-like anchor protein)
- PTPRM (protein tyrosine phosphatase receptor type M)
- CCSER1 (coiled-coil serine rich protein 1)
- PDLIM5 (PDZ and LIM domain 5)
- NR3C1 (nuclear receptor subfamily 3 group C member 1)
- THSD4 (thrombospondin type 1 domain containing 4)
- RPL30 (ribosomal protein L30)
- EXT1 (exostosin glycosyltransferase 1)
- RPL36 (ribosomal protein L36)
- RPL19 (ribosomal protein L19)
- MGST1 (microsomal glutathione S-transferase 1)
- TNRC6B (trinucleotide repeat containing adaptor 6B)
- RAB10 (RAB10, member RAS oncogene family)
- UGDH (UDP-glucose 6-dehydrogenase)
- SCEL (sciellin)
- S100P (S100 calcium binding protein P)
- AHR (aryl hydrocarbon receptor)
- TBC1D22A (TBC1 domain family member 22A)
- FBXL17 (F-box and leucine rich repeat protein 17)
- RPL34 (ribosomal protein L34)
- RPLP2 (ribosomal protein lateral stalk subunit P2)
- DENND5B (DENN domain containing 5B)
- AP1S3 (adaptor related protein complex 1 subunit sigma 3)
- WWOX (WW domain containing oxidoreductase)
- SRGAP1 (SLIT-ROBO Rho GTPase activating protein 1)
- GCLC (glutamate-cysteine ligase catalytic subunit)
- AKAP9 (A-kinase anchoring protein 9)
- ANK3 (ankyrin 3)
- TES (testin LIM domain protein)
- RACK1 (receptor for activated C kinase 1)
- RERE (arginine-glutamic acid dipeptide repeats)
- RPL35A (ribosomal protein L35a)
- RBM25 (RNA binding motif protein 25)
- RPS21 (ribosomal protein S21)
- RPL11 (ribosomal protein L11)

Decreased expression (100):
- LAMC2 (laminin subunit gamma 2)
- NAMPT (nicotinamide phosphoribosyltransferase)
- SOD2 (superoxide dismutase 2)
- CXCL8 (C-X-C motif chemokine ligand 8)
- SPAG9 (sperm associated antigen 9)
- PTGS2 (prostaglandin-endoperoxide synthase 2)
- CD55 (CD55 molecule (Cromer blood group))
- H1-0 (H1.0 linker histone)
- ERO1A (endoplasmic reticulum oxidoreductase 1 alpha)
- CAMTA1 (calmodulin binding transcription activator 1)
- NGLY1 (N-glycanase 1)
- ELL2 (elongation factor for RNA polymerase II 2)
- EGR1 (early growth response 1)
- STAT1 (signal transducer and activator of transcription 1)
- FAM13A (family with sequence similarity 13 member A)
- ARRDC3 (arrestin domain containing 3)
- AKR1C1 (aldo-keto reductase family 1 member C1)
- DTNA (dystrobrevin alpha)
- GSK3B (glycogen synthase kinase 3 beta)
- STC1 (stanniocalcin 1)
- KMT2E (lysine methyltransferase 2E (inactive))
- MYH9 (myosin heavy chain 9)
- FHIP1A (FHF complex subunit HOOK interacting protein 1A)
- LAMB3 (laminin subunit beta 3)
- MAP3K13 (mitogen-activated protein kinase kinase kinase 13)
- KDM3A (lysine demethylase 3A)
- TSC22D2 (TSC22 domain family member 2)
- BIRC3 (baculoviral IAP repeat containing 3)
- HOOK2 (hook microtubule tethering protein 2)
- SUCO (SUN domain containing ossification factor)
- P4HA1 (prolyl 4-hydroxylase subunit alpha 1)
- NDRG1 (N-myc downstream regulated 1)
- NFKBIZ (NFKB inhibitor zeta)
- BTG1 (BTG anti-proliferation factor 1)
- ERRFI1 (ERBB receptor feedback inhibitor 1)
- PTPN12 (protein tyrosine phosphatase non-receptor type 12)
- SMG1 (SMG1 nonsense mediated mRNA decay associated PI3K related kinase)
- RBPJ (recombination signal binding protein for immunoglobulin kappa J region)
- CYLD (CYLD lysine 63 deubiquitinase)
- NFKB1 (nuclear factor kappa B subunit 1)
- UBA6 (ubiquitin like modifier activating enzyme 6)
- BRWD3 (bromodomain and WD repeat domain containing 3)
- GLS2 (glutaminase 2)
- GRB10 (growth factor receptor bound protein 10)
- MAP3K20 (mitogen-activated protein kinase kinase kinase 20)
- ADAM17 (ADAM metallopeptidase domain 17)
- CCNL1 (cyclin L1)
- SERPINB1 (serpin family B member 1)
- IGFBP3 (insulin like growth factor binding protein 3)
- JUN (Jun proto-oncogene, AP-1 transcription factor subunit)
- AKAP12 (A-kinase anchoring protein 12)
- GBE1 (1,4-alpha-glucan branching enzyme 1)
- USP53 (ubiquitin specific peptidase 53)
- ZMYND8 (zinc finger MYND-type containing 8)
- BMAL2 (basic helix-loop-helix ARNT like 2)
- HSP90B1 (heat shock protein 90 beta family member 1)
- UBC (ubiquitin C)
- BNIP3L (BCL2 interacting protein 3 like)
- ARL5B (ARF like GTPase 5B)
- HILPDA (hypoxia inducible lipid droplet associated)
- DENND4A (DENN domain containing 4A)
- RAP1B (RAP1B, member of RAS oncogene family)
- MACF1 (microtubule actin crosslinking factor 1)
- PHLDB2 (pleckstrin homology like domain family B member 2)
- FRY (FRY microtubule binding protein)
- MXI1 (MAX interactor 1, dimerization protein)
- LMO7 (LIM domain 7)
- FTH1 (ferritin heavy chain 1)
- KYNU (kynureninase)
- ABTB2 (ankyrin repeat and BTB domain containing 2)
- MYO5B (myosin VB)
- ATG14 (autophagy related 14)
- TNIP1 (TNFAIP3 interacting protein 1)
- WDR45B (WD repeat domain 45B)
- ZFC3H1 (zinc finger C3H1-type containing)
- CES1 (carboxylesterase 1)
- PPP1R15A (protein phosphatase 1 regulatory subunit 15A)
- IFI6 (interferon alpha inducible protein 6)
- SREBF2 (sterol regulatory element binding transcription factor 2)
- HIVEP2 (HIVEP zinc finger 2)
- HMGCS1 (3-hydroxy-3-methylglutaryl-CoA synthase 1)
- ATP13A3 (ATPase 13A3)
- KDM5B (lysine demethylase 5B)
- MXD1 (MAX dimerization protein 1)
- MARK3 (microtubule affinity regulating kinase 3)
- CDKN2A (cyclin dependent kinase inhibitor 2A)
- MARF1 (meiosis regulator and mRNA stability factor 1)
- WASF2 (WASP family member 2)
- SAMD4A (sterile alpha motif domain containing 4A)
- KDM6A (lysine demethylase 6A)
- UBR5 (ubiquitin protein ligase E3 component n-recognin 5)
- ZNF217 (zinc finger protein 217)
- MSN (moesin)
- NUP58 (nucleoporin 58)
- ZBTB10 (zinc finger and BTB domain containing 10)
- ATG7 (autophagy related 7)
- POLR2A (RNA polymerase II subunit A)
- HSPA5 (heat shock protein family A (Hsp70) member 5)
- IFNAR2 (interferon alpha and beta receptor subunit 2)
- HBP1 (HMG-box transcription factor 1)

Gene set: Ipatasertib_NCI-H1573
Ipatasertib perturbation in NCI-H1573 cell line (Tahoe Therapeutics)
